# GLRB

Organism: Homo sapiens
Source: Harmonizome dataset LINCS L1000 CMAP CRISPR Knockout Consensus Signatures
Set type: gene perturbation
Association: gene-gene associations by differential expression of gene A following perturbation of gene B
Measurement: gene expression by L1000 assay

glycine receptor, beta. This gene encodes the beta subunit of the glycine receptor, which is a pentamer composed of alpha and beta subunits. The receptor functions as a neurotransmitter-gated ion channel, which produces hyperpolarization via increased chloride conductance due to the binding of glycine to the receptor. Mutations in this gene cause startle disease, also known as hereditary hyperekplexia or congenital stiff-person syndrome, a disease characterized by muscular rigidity. Alternative splicing results in multiple transcript variants. [provided by RefSeq, Oct 2009] (NCBI Entrez Gene Database, 2743)

Increased expression (250):
GABRP, GNAS, TCN1, PLAT, S100A8, PRR7, KRT81, SNAI2, CALD1, ITGA6, CD14, NBPF10, DEFA4, MUC16, CA2, ANXA3, RBMS1, CLC, LTF, VTCN1, CLEC5A, SLC39A14, COL15A1, MPO, CEACAM8,
DLST, FOXC1, CCNB1, MFAP5, ELANE, TGFBR2, RNF130, S100P, FCN1, IRAK3, EML4, TYMS, UGT2B28, MS4A3, KRT7, CANX, RNASE2, OLFM4, ELF5, F13A1, MEIS2, PRTN3, CHGB, MGAM, RDX,
TIMP3, THBS1, WASHC4, MEIS1, RAB5C, SORL1, COL8A1, NEAT1, SRSF1, DDX21, EREG, KLF5, LMNB1, HS2ST1, ID4, EEF1A2, MARCKS, CYP4F3, KRT23, ORC1, ADGRG6, RASA2, PRMT1, NELL1, EXOC5,
PRKCA, CSRP3, HACD3, HOMER3, CRISP3, CHI3L1, BLTP2, DPYD, FNDC3B, GANAB, MTUS1, XPO7, HSD17B2, TFRC, TXNIP, IARS2, MMP7, GAS1, H1-10, IVNS1ABP, PCNA, HNMT, EPYC, UBE3C, ACTB,
PRG2, PXDN, EHBP1, ATAD2, F3, ARHGAP32, OBSL1, GALNT3, ARHGEF40, CHEK1, MMP9, PTGER4, SERPINA1, PLN, PDGFD, TAF9B, KLK5, COPS7A, WT1, ADAMDEC1, SLC25A6, EN1, MAMLD1, TMEM230, CDCA4,
VSIG4, NFKBIE, NCAPG2, CXCL5, SNX7, COL10A1, TNFAIP2, PITX1, OLFML2B, ACTN1, HMGB1, SOX11, TRAM1, USP34, HIGD2A, BID, DBN1, TMED9, PLK1, EDN3, SCGB2A1, PPP2R2B, FABP4, MUC5B, CNOT7,
ODAM, CD1E, DMXL2, ROPN1B, NOTCH1, BPI, ATP8B4, CRABP1, RAD23A, SRSF5, SIRPA, GKN1, CALB2, APEX1, OLR1, ZNF331, LRP5, RARRES1, P2RY13, CAMP, GCH1, CX3CL1, SDC1, ID1, ADAT1,
EEF2, SCRG1, MBD2, SCAMP1, PRNP, NCOA3, MAGEA12, SGK1, PCDH9, LYN, RHOBTB1, ANTXR1, SLC6A14, AZU1, ADAM28, AP1S1, U2AF1, NREP, PEG3, FDX1, PLCB4, PHACTR2, ANO1, ANPEP, POU4F1,
PLAU, LINC00623, NDRG2, MS4A4A, ZNF512B, TENT5A, ZFP36L2, EMX2, MSL1, MEX3D, UFC1, SPIN1, SRSF6, CSF1R, TPH1, CTSZ, FCGR2A, DHFR, TGFBR3, OAT, C3AR1, DNASE2, TNFAIP6, BRD2, PACSIN3,
LGR5, RAB1A, PERP, F2RL1, NUSAP1, GRB7, FZD3, BBX, EIF3E, NSA2, PLEKHA1, ACKR3, ISL1, GALNT1, CARD10, SLC47A1, BBOX1, ZMYND11, CDCA3, YBX1, GSDMB, ADAMTS5, SRSF10, SLCO3A1, PKP2

Decreased expression (250):
TXNDC9, RHOB, GPRC5A, IFI27, TMSB15A, SYT1, TTC39A, DEGS1, CA12, SIRT3, CXCL14, UCHL1, HTATIP2, NEFH, JCHAIN, ADIRF, ECM1, BASP1, SPRR2B, PTGS2, CYB5A, HSPB8, CXCL13, BST2, CRIP1,
SMS, EZR, FIS1, CHKB, ALOX15B, CELF2, ALCAM, PPP1R3C, IGFBP6, BEX1, SLC7A8, TBC1D9, SERPINI1, SORD, ARL4A, SERPINB6, NRN1, NVL, ADI1, MZB1, PRKAR2B, SPOCK1, CRYM, CRNN, RBM47,
LAMP3, TSPAN7, MEF2C, HOPX, STK26, AFF1, MXRA7, DEFB4A, PLA2G2A, OAS1, DIPK1A, GRSF1, TICAM1, HPGD, NAT1, MALL, CEP15, TSPAN8, PDCD10, RPS27L, TCEAL9, PIR, CD52, EAF2, MELK,
ACP3, PLA1A, RHCG, TMPRSS2, ABCC4, BLNK, ACTC1, APOC1, PLAAT4, ABCA3, MDK, SLC1A1, SCD, ENOPH1, DYNLT3, BIRC3, CCP110, MYB, RUBCN, MYOF, TSPAN13, GJA1, GSTA4, SPINK5, RDH11,
BIN1, DUSP5, SLC2A1, FAR2, LRP4, WASHC3, LSM1, PLGRKT, HILPDA, ARG2, PFKM, SRD5A1, CCNG2, BEX4, CTH, PFDN4, CDH1, HLA-DRA, CEACAM5, DUSP3, GPX1, NDNF, ARMCX2, CFB, ELOVL5,
ITPK1, TMEM131, KLK3, RCAN1, FGFR1, TCTA, CGA, PLIN2, LIPT1, NBL1, PGGHG, DNAJC12, ZBTB18, TGM3, CNIH4, GMPR, CNTNAP2, PTP4A2, NUDT4, JAM3, KRT1, CLEC3B, TSPAN1, CYFIP2, FKBP9,
KRT18, RFK, IRF7, FIG4, BIK, TGM2, ITGA5, SEPTIN10, ZNF589, CYP2B6, EGLN3, MGP, FABP5, TRIP6, HPX, STXBP1, RNF43, MX1, HLA-DPA1, HLA-DQA1, MSMO1, SMAD3, CHAC1, LSM5, ALDH2,
PRPF4, KLK2, CHMP4A, MAOB, ICA1, CSRP2, DNMBP, PAK1IP1, COA3, STK39, SAP30, NPY, ELN, WARS1, RUFY3, POLG2, TPST2, TXN, SERPINB9, FAS, LORICRIN, SULT2B1, SLURP1, RASIP1, CD3D,
BUD31, CITED2, HSD17B12, ARHGAP45, METTL9, ARHGAP29, ABAT, PPDPF, CPT1A, TNK2, EXOSC4, SLC30A9, P3H2, CBR4, IER3IP1, FKBP3, ATP6V1D, PCP4, PTEN, IRF4, FAM162A, MNT, PSMD13, BLVRB, ZMAT3,
NRIP3, GPA33, ISG20, DDN, SLC35A3, ATP6V1G1, LAMA5, UBE2L6, JPT1, PLAAT3, USP6NL, SFTPC, PSMA6, RCAN2, TLE3, ARL3, SELENOW, UBB, SCEL, SYNPO, CRABP2, ANXA9, YARS1, ICAM2, SPRR3

Link: https://ncbi.nlm.nih.gov/gene/2743
